Set: diethylstilbestrol oncorhynchus mykiss gpl5478 gse8226 chdir
Species: Homo sapiens
Database: Enrichr library Drug Perturbations from GEO 2014
Study: GSE8226
Set type: genes differentially expressed after treatment with a drug or compound
Resource: http://www.ncbi.nlm.nih.gov/geo/

Up-regulated or higher (45):
- 1700055N04RIK
- POLE4 (DNA polymerase epsilon 4, accessory subunit)
- UST (uronyl 2-sulfotransferase)
- FBXL14 (F-box and leucine rich repeat protein 14)
- EXOSC2 (exosome component 2)
- IDH1 (isocitrate dehydrogenase (NADP(+)) 1)
- STX16 (syntaxin 16)
- NLK (nemo like kinase)
- CCDC107 (coiled-coil domain containing 107)
- HAND1 (heart and neural crest derivatives expressed 1)
- PER3 (period circadian regulator 3)
- ACTB (actin beta)
- OS03G0848700
- GPM6A (glycoprotein M6A)
- ACSS2 (acyl-CoA synthetase short chain family member 2)
- REC8 (REC8 meiotic cohesin complex component)
- TYK2 (tyrosine kinase 2)
- RGD1309995
- GRIK2 (glutamate ionotropic receptor kainate type subunit 2)
- A930001A20RIK
- RGS17 (regulator of G protein signaling 17)
- CTAGE1 (cutaneous T cell lymphoma-associated antigen 1)
- PDE4DIP (phosphodiesterase 4D interacting protein)
- ADPGK (ADP dependent glucokinase)
- PHOSPHO2 (phosphatase, orphan 2)
- PGK1 (phosphoglycerate kinase 1)
- ALB (albumin)
- ITGB1BP1 (integrin subunit beta 1 binding protein 1)
- 1700029F12RIK
- POLR3H (RNA polymerase III subunit H)
- RORC (RAR related orphan receptor C)
- PPM1L (protein phosphatase, Mg2+/Mn2+ dependent 1L)
- KDM4C (lysine demethylase 4C)
- SCARB1 (scavenger receptor class B member 1)
- C730036D15RIK
- DSCAML1 (DS cell adhesion molecule like 1)
- LOC401320
- ANCE-5
- SAP30 (Sin3A associated protein 30)
- SF3B4 (splicing factor 3b subunit 4)
- OS04G0527000
- CBLN1 (cerebellin 1 precursor)
- RIT2 (Ras like without CAAX 2)
- IL11 (interleukin 11)
- BC003993

Down-regulated or lower (72):
1700129C05RIK, 2010004A03RIK, 4633401B06RIK, ATP1A3, ATXN1, BIRC6, BRSK2, CBLN3, CCDC136, CFH, CHN2, CNIH2, COXFA4, CRYBA4, CYB561, DDB2, DEFB6, EPHA6, EXOSC6, FABP5, FAF2, FAIM2, FAM13C, FGF2, FGFR2,
FOXI1, GCHFR, GPR19, GPR20, GRAMD2B, H4C2, HCFC1, HELLS, IL17RC, LGR6, LOC100859930, LPP, MAPK1, METTL26, MRPS16, MYO1B, NCOR2, NFASC, OC90, OLR59, PIGR, POLE4, POPDC2, PPIP5K1, PREPL,
PRL2C3, QRICH2, RASGRP1, RNF7, SCGN, SDC1, SERINC3, SF3A2, SLC25A4, SSRP1, STAG2, STRADB, TCF7L2, TCOF1, TECTA, TMBIM6, TRIP11, TSLP, TUFM, UBA52, UNQ1887, VPS37D
